Isotretinoin-125 mg/kg in Corn Oil-Rat-Liver-3d
Rattus norvegicus, Enrichr library DrugMatrix

Set type: genes differentially expressed in rat or human cells and tissues after a compound
Resource: https://ntp.niehs.nih.gov/drugmatrix/

Up-regulated or higher (306):
Acsl1, Smim14, Psma2, Tmem135, Jak3, Plpp3, C3, Psmb9, Cisd3, C4bpb, Rab11a, Psma6, Optn, Rps20, Tars1, Psma1, Dnase1l3, Itih4, Lyve1, Serpina3c, Pianp, Plau, Lcat, Dpyd, Selenof,
Nudt4, LOC120101643, Atp5mc1, Fasn, Cdc42, Fgfr2, Nipsnap3a, Clu, Ppp2r1b, Mxd4, Ttc13, C4bpa, Ctss, Bzw1, Gnmt, Septin2, Farsb, Clta, C5l1, Hnrnpk, Ube2r2, Rps5, Akap4, Cmpk1, Rnaset2,
Acadvl, Nupr1, Mbl1, Wbp1l, Mtch2, Ccl6, Cfl1, Apcs, Qki, Pcbp1, Rps10, Ccl5, Cd302, Lrp1, Gcgr, C1s, Tmem176a, Col18a1, Orm1, Itm2c, Pttg1ip, Marchf6, Pdk2, Nme2, Rnf139,
Tmem50a, Slc40a1, Zfp638, RT1-DMb, Jam2, Mtss1, Cp, Apoe, Swi5, Rpl18, Ndufs6, Psmb10, Stat3, Mrps28, Cyp51, Rpl12, Ccnt2, Acox1, Oxa1l, Tmed2, Pfdn2, Cyp2c22, Serpinb9, Aldh6a1, Rpp14,
Myh9, Mat1a, Serpina10, Nr0b2, Gpnmb, Galnt2, Gdi2, Ahcy, Ccl22, Uqcrc2, Tmbim6, Magt1, Clpx, Snrpel1, Thada, Prdx1, Rab8b, Khk, Auh, Hp, Creg1, Lamp2, Serpina3m, Plg, Gda,
Hacl1, Degs1, Ndufs7, Slc4a4, Nrbp2, Ctsc, Rps19, Snw1, Slc16a1, Sec22b, Uqcrh, Eef1g, Ankrd13c, Scp2, Adamtsl4, Psmc5, Dnaja2, SULT1C1, Pxmp4, Tnfrsf9, Nherf1, Trappc6a, Kdelr2, Gbe1, Sub1,
Psmb4, Rpl35a, RGD1309362, Icam1, Manf, Desi2, Ybx1, Lamp1, Usp18, Arf4, Bach1, Dstn, Sparc, Rack1, Gsta3, Cnpy3, RT1-Da, Dynll1, Nit2, Avpr1a, Rps7-ps20, Dio1, Ewsr1, Eci3, Stat2,
Sar1b, Kynu, Tm9sf1, Tgoln2, Plac8, Irf7, C1qa, Rps11, Pck1, Eif2s2, C2, Pkdcc, Ninj1, Cyp3a18, Bsg, Srsf5, F10, Crot, Adhfe1, Tprg1l, Lyz2, Pdia4, Sod2, Cd63, Tpt1,
Irf1, Pfkfb1, Sult1b1, Prxl2b, Dennd5a, Azgp1, Ethe1, Anapc5, Grpel1, Aspg, Srd5a1, Fmo5, Lypla1, Tpsb2, Atp5pb, Pcolce, Gpr21, Amacr, Etfb, Lcn2, Pdlim1, C1qc, Cyp2c6, Igfbp2, Cyp26b1,
Yipf1, Fmo3, Fgb, Proc, Aif1, Tgm2, Psme1, Rpl10, Cfi, Rps8, Cebpd, Rpsa, Lrpprc, Cxcl1, Cycs, Atp2b1, Atp5po, Serping1, Slc25a3, Itih3, Upb1, Fbp1, Enpp3, Slc10a1, Hprt1,
Hmgb1, Tmed7, Urah, Tob2, CES5, Psma5, Cxxc5, Bkgd, Cideb, Rraga, Fbxo7, Rheb, Timm23, Ctla2a, C17h6orf62-ps1, Tnfaip1, Herc4, Acta2, Vegfa, Serpina3n, Asgr1, Sdhb, Enc1, Mtor, Rb1,
LOC685548, Rnf5, Fmo1, Ece1, Bckdhb, C1h11orf58, Lamtor2, Pdia3, LOC100910973, Fh, Il6st, Nqo1, Acsm2, Vtn, Ndufv2, Agt, Ddx6, Fth1, Gdf15, Cd74, C1qb, Pts, C1qbp, Atp5f1c, Vps29,
Cstb, Pdpk1, Npm1, LOC690768, Dhrs3, Psme2

Down-regulated or lower (294):
Sephs2, Cyp2a2, Serp1, Rps17, Insig2, Scn4a, Slc22a18, G6pc1, Notch2, Arf5, Kank1, Cyp2f4, Rps15, Churc1, Sert1, Hadhb, Slc19a2, Fads1, Inhbe, Ndufa5, Acadl, Acads, Acadm, Mtarc2, Cbs,
Apoc1, Gk, Atp5mc3, Apoa5, Grhpr, Fbxw5, Pgrmc1, Nfe2l2, Selenbp1, Cdo1, Baat, Akr7a3, Cyp2c11, Lgals8, P4hb, Cops6, Cpq, Mmp2, Phb2, Mrps16, Stmp1, Abcb11, Crat, Dram2, Hadh,
Cops9, Csad, Ca3, Slc25a30, Acss2, C9, Pxmp2, Ephx1, Cxcl12, Aox1, Cox7b, Ces1e, Ltbp4, Tmem97, Canx, Pbld1, Gc, Gstm1, Gsta2, Aldh3a2, Tmem256, Dhtkd1, Ddc, Rbis, Cyp4f6,
Cops4, Mpst, Scarb1, Vps51, Plin3, Reep6, Sult1a1, Rps3a, Faap24, Ibsp, Gnpnat1, Amfr, Tcp1, Banf1, Abcb6, Abhd2, Katnbl1, Retsat, Isca2, Gclc, Adh1c, Osgin1, Nudt7, Lage3, Mgst1,
Atp5mc2, Ndufa3, Pemt, Snrnp25, Lman1, RGD1565157, Gjb1, Txn1, Klkb1, Cox5a, Pabir1, Glod5, Hexa, Prodh2, Immt, Ugt2b15, Pnp, St3gal6, Ldha, Cdh1, Mcee, Mpc1, Sc5d, Slc6a13, Mrps5,
Slc22a1, Cyp7a1, Guk1, Cdv3l1, Gamt, Gars1, Fabp7, Cyb5a, Pgam1, Fkbp11, Ldhal1, Mrfap1, Rbbp7, Pgap6, Gucy1b2, Dpys, Pklr, Sult2a1, Spp2, C18h18orf32, Fabp1, Chst10, UGT1A6, Rcl1, Nit1,
Fetub, Hao2, Micos10, Acaa1b, Mif, Prph, Pon2, Pigr, Foxa2, Ntmt1, F5, Mrpl30, Perp, Cavin3, Vkorc1, Rpl6, HSD3B, Pdia5, Btg2, Mgat3, Cela1, Kcna2, Abcc6, Rrp7a, Apoa2,
As3mt, Slco2b1, Ces1c, Uox, Echdc2, Rnase4, Papss2, Lamtor4, Glyatl2, Tram1, Sf3b2, Hspe1, Asic3, Fads2, Crb3, Hspa8, Dpp4, Mvd, Arap1, G0s2, Pecr, Nptxr, Srsf11, Pmvk, Mrps33,
Mag, Cpt1a, Apoa1, Glul, Sult1e1, Naxd, Msmo1, Rbm8a, Ndufs2, Tsc22d1, Tubb4b, Smad5, Prelid1, Pgk1, Stac3, Fbxo9, Dgat2, Shmt2, Babam2, Dcxr, Sars1, Alb, Comt, Cdc50a, LOC120102456,
Ndufb10, Cpb2, Mvk, Ppp1r3c, Alad, Slc39a8, Nlgn2, Eef2, Ghdc, Acsl3, Tacr1, Furin, Tmem14c, Alas2, Cth, Sumo3, Nsdhl, Arhgef19, Rpl39, Ppp4r3a, Map2k5, Ang, Hnrnpm, Adora3, Slc25a25,
Zfp36l1, Gstt3, Pon1, Ugp2, Cisd1, Tmem205, Popdc2, Capn15, Rpl10a, Tst, Copz1, Ca5a, Decr1, Mrpl28, Cyp1a2, Acy1, Serpind1, Acat1, Pah, Ebp, Stmn1, Rarres2, Sigmar1, Cdip1, Acaa2,
Abcc2, Cpn1, Hmga2, Cyp2e1, Cldn3, Phlda3, Selenop, Ugdh, Anpep, Clpp, Cert1, LOC302085, Abat, Nrep, Dapk1, Psmb7, Hrg, Asgr2, Cyp3a23-3a1
